# LJP007 PC3 24H-HG-14-8-02-10

Organism: Homo sapiens
Source: Enrichr library LINCS L1000 Chem Pert
Set type: genes differentially expressed after treatment with a drug or compound
Resource: https://clue.io/

Up-regulated or higher (58):
ABCG2, AGR2, ALDOC, ATF3, BSG, BTG1, BZW2, CARMIL1, CCL5, CEACAM6, CFD, CSF2RB, DSP, DUSP3, ENO2, FBLN1, FBXO11, FEZ1, GPNMB, GULP1, HACD1, HOOK2, HSPB8, IDS, IGL,
IL6ST, INSIG1, IRS2, KRT19, KRT8, LAMP2, LDOC1, MEIS1, MUC7, NPC1, NR3C1, NRIP1, NSDHL, OAT, PPP1R15A, PRDX2, RRAD, S100P, SCD, SCGB1A1, SEL1L3, SFXN3, SLC16A6, SLC1A4, SLC6A8,
SQSTM1, STATH, TBX2, TENT5A, TGIF1, TSPAN13, VAT1, XIST

Down-regulated or lower (36):
- DDX3Y (DEAD-box helicase 3 Y-linked)
- EZH2 (enhancer of zeste 2 polycomb repressive complex 2 subunit)
- MYO6 (myosin VI)
- ARG1 (arginase 1)
- NNMT (nicotinamide N-methyltransferase)
- EIF1AY (eukaryotic translation initiation factor 1A Y-linked)
- RGS10 (regulator of G protein signaling 10)
- ZW10 (zw10 kinetochore protein)
- BID (BH3 interacting domain death agonist)
- RPS4Y1 (ribosomal protein S4 Y-linked 1)
- TSPYL5 (TSPY like 5)
- TOP2A (DNA topoisomerase II alpha)
- SDC2 (syndecan 2)
- ARHGDIB (Rho GDP dissociation inhibitor beta)
- KIF20A (kinesin family member 20A)
- TCF4 (transcription factor 4)
- OSBPL3 (oxysterol binding protein like 3)
- POLE2 (DNA polymerase epsilon 2, accessory subunit)
- NT5E (5'-nucleotidase ecto)
- CCNA2 (cyclin A2)
- NID2 (nidogen 2)
- NMU (neuromedin U)
- TMEM176A (transmembrane protein 176A)
- HNMT (histamine N-methyltransferase)
- IGFBP5 (insulin like growth factor binding protein 5)
- ME2 (malic enzyme 2)
- BATF3 (basic leucine zipper ATF-like transcription factor 3)
- PBK (PDZ binding kinase)
- TMEM123 (transmembrane protein 123)
- BCHE (butyrylcholinesterase)
- ACAT1 (acetyl-CoA acetyltransferase 1)
- STEAP1 (STEAP family member 1)
- COL3A1 (collagen type III alpha 1 chain)
- DDX10 (DEAD-box helicase 10)
- AQP9 (aquaporin 9)
- DIPK1A (divergent protein kinase domain 1A)
